Organism: Mus musculus
Source: Enrichr library Gene Perturbations from GEO
Set type: genes differentially expressed after knockdown, knockout, mutation or overexpression of the named gene
Resource: http://www.ncbi.nlm.nih.gov/geo/

Up-regulated or higher (276):
1110018F16Rik, 1110059G02Rik, 2210419D22Rik, 2310007O11Rik, 2610002J23Rik, 2810037O22Rik, 3110073H01Rik, 5430421B17, A2m, Acadsb, Ace, Aco2, Adamts1, Aggf1, Ak7, Alkbh5, Ankrd50, Anp32e, Ap1b1, Aplp2, Aqp1, Arid1b, Arl6ip1, Arrdc3, Atp1a1,
Atp1b1, Atp1b2, Atp5f1d, Bahd1, Bhlhb9, Bsg, Ca12, Ca2, Cacna2d3, Calr, Canx, Capns1, Cartpt, Ccdc157, Cdkn1b, Cfap126, Cfl1, Chga, Chmp4b, Ckb, Clic6, Col8a2, Ctbp1, Cul4b, Cyb561,
Ddb1, Ddit4, Dhrs1, Dlg3, Dlk1, Dstn, Dync1i2, Ecrg4, Eif2s3x, Eif3c, Elovl7, Emb, Eno1, Eno1b, Enpp2, Ezr, F2rl1, F5, Fam98b, Fat1, Fbxo11, Fez2, Fkbp2, Fndc10, Folr1,
Furin, Fxyd1, Gaa, Galm, Gapdh, Gata2, Gch1, Glycam1, Gm11847, GM19586, GM20253, Gm2a, Gm3150, Gm5643, Gnai2, Gnb1, Got1, Gpi1, Gpm6a, Gprasp2, Gsta4, Gucy1a1, Gsr, Heatr3, Hk2,
Hnrnpa0, Hnrnph2, Hnrnpu, Hsp90b1, Hspa4, Hspb6, Hsph1, Htr2c, Idh3a, Igf2, Igfbp2, Igfbp7, Igkv12-46, Igkv6-23, Igkv8-30, Ik, Itgb8, Itpr1, Jchain, Jup, Kcne2, Kcnj13, Kcnk1, Kl, Kpnb1,
Krt18, Krt8, Ldhb, LOC100504128, LOC100504952, LOC100505062, LOC433053, Lratd2, Lrp10, Lrrc8a, Lsm14b, Man1a, Maob, Mest, Mfap4, Mfrp, Mims2, Mpp3, Mrfap1, Mt2, Psap, Mthfd1, Myog, Myrip, Naf1,
Nap1l4, Ncdn, Nfe2l1, Nherf1, Nmnat2, Oaz1, Ogdh, Opcml, Osbp, Otud1, Padi2, Paqr9, Parg, Pbxip1, Pcbp1, Pcbp2, Pcolce, Pdcd4, Pde6b, Pdk4, Pdpn, Pdxp, Pfkm, Pgd, Pgk1,
Pgrmc2, Phlpp1, Plppr4, Pls3, Pltp, Ppp1r1b, Ppp2r1a, Ppp2r2b, Prelp, Prkaca, Prlr, Prpf19, Prpf8, Prr32, Prrc2b, Psmd3, Ptgfrn, Qrich1, Rab3a, Rab3gap1, Rab5c, Rbm47, Rbpms2, Ripk4, Rpa1,
Rtn4rl1, Scd2, Sec23a, Sgms2, Sipa1l2, Slc12a2, Slc13a4, Slc16a2, Slc22a17, Slc2a1, Slc2a12, Slc31a1, Slc35e3, Slc39a12, Slc3a1, Slc4a10, Slc4a2, Slc4a5, Slc6a11, Slco1c1, Smg7, Smim1, Snx17, Sos2, Sostdc1,
Sowahc, Spats2, Spint2, Sptan1, Sqstm1, Srp54a, Stard13, Steap1, Strip2, Sulf1, Sv2b, Syt9, Tbc1d9, Tcn2, Tecr, Tgfb2, Tgfbr3, Tkt, Tle5, Tmem47, Tmem98, Tnpo1, Tpbg, Tpi1, Trim32,
Tspan33, Tspyl4, Tuba1b, Tubb5, Ubc, Upf1, Usf3, Usp11, Vamp2, Vat1l, Vcp, Vdac1, Vtn, Vwf, Wasf1, Washc5, Wbp2, Wdr48, Wdr7, Wdr82, Wwc1, Ybx3, Zbtb18, Zfp251, Zic1,
Zic2

Down-regulated or lower (323):
S100a8, Ccdc90b, Cstb, Snord47, Mpp4, Rnase4, A930003A15Rik, S100a11, Rpgr, Ints6l, Akap8, Isca2, Rpl24, Ngp, E330037M01Rik, Gm12191, Trip6, Clk4, Col3a1, Mgp, 9530086O07Rik, A130040M12Rik, Txndc17, LOC100048552, Rps16-ps2,
Amy1, Fcgr3, Pisd-ps1, Rpl22l1, Ciao2a, Appl2, Fmo1, Ndufb6, Zfc3h1, Col6a3, Brk1, Rpl10, Rps12, Neurod1, Rpl32, A330023F24Rik, Dnajc15, Lbr, Tyrobp, Cox7a2l, Gm14326, Calml4, Zfp932, Spp1, Zfas1,
Gm4354, Snhg6, Snhg1, Bglap2, Il18, Sec61g, Rsph10b, GM19831, 5830469G19Rik, Rps6-ps4, 2310035P21Rik, Arl1, 5430404G13Rik, Pgm5, Mir124a-1hg, Paip2, Rps12-ps24, Dusp11, Commd3, Ero1a, Gcsh, Gpx4, Pnn, Tagln, Cep20,
Syndig1l, Omd, Rps8, Pnisr, Rtraf, LOC100504854, Sat1, Ankrd16, Pex2, 5330406M23Rik, AW112010, Tmem128, Mir100hg, Uba52, Anxa3, Clk1, Gjb6, Gnat1, Tet2, Slc38a6, Rps27rt, Carmil1, Zfp950, Pigp, AI503316,
Alas2, Sdhd, Olfml3, Gm4792, LOC100503146, Ackr1, Cox6c, 2610005L07Rik, Rps5, Tsc22d1, Zcchc7, Cfh, A430102J17Rik, Atp5mj, Airn, Rbm7, Smim26, Rps29, 4930578M01Rik, 2610028L16Rik, Eif2s3y, Chkb, 3930401B19Rik, Fus, C1qb,
Efemp1, Nme2, Smug1, 4930406D14Rik, Gm5589, Tmem256, Sfrp2, AU015680, Gpx3, 5230400M03Rik, Snhg11, Meg3, Rpl17-ps10, Gng10, Acyp2, Coa3, Wsb1, Ttc13, Lyz2, Col1a2, Rbis, Abracl, Snx2, Gnat2, Slirp,
Abhd14a, Lrit1, S100a6, Hbb-b1, Mbip, Mrpl32, Slc47a1, 5830411K21RIK, Hnrnpa2b1, Snhg8, Htra1, Mirlet7d, Dusp22, Gm14399, D2Ertd612e, Rps19, Lyz1, Rpl39, Abhd14b, Snrpg, Rsrp1, Postn, Pf4, Pisd-ps3, Tmsb10,
Lilrb4a, Rpl26, Ptgds, Rps23, Mbd6, Cnih1, Fmod, Ppbp, Stx16, Nedd8, D330040H18Rik, 1110038B12Rik, Lamtor3, S100a10, Acot13, Ctla2a, Cops9, Arglu1, Rps21, Smim15, Rplp0, Slc38a2, Mmp13, Gpx1, Tmsb4x,
Immp1l, S100a9, Dpy30, Gas5, Slc25a14, Rpl31-ps12, Zfp931, Gm14419, 1200016E24RIK, Rpl7-ps8, Egr1, Nupr1, Ccnl2, Tial1, Cetn3, F13a1, Ctla2b, 9430051O21Rik, Mapk1ip1, Ptpn20, Srek1, Firre, Gckr, Zdhhc16, Hdhd3,
Atp5f1e, 1200015M12Rik, Sumo1, Rpl9, 2700079J08Rik, Fam174c, Cd52, Gm17066, 9630010G10Rik, 3110053B16Rik, Cnpy1, Rps27l, Tmem68, A130088B03Rik, Gm4076, Rps27a, LOC100504949, Upf3b, Tmem35b, Spink4, AI314760, 9230108I15Rik, 2610319H10Rik, E030016H06Rik, Tpm4,
E430024C06RIK, Snrnp27, Dse, Vti1b, Gm10269, Ogt, Atp5mk, Rpgrip1, Sdf2, LOC100503186, Chmp2a, Rpl10a, Tc2n, Il2, H4c8, Timm8b, Fyco1, Ormdl2, Hba-a2, Rpl27a, Sned1, D2Ertd93e, Rpl36a, Aasdh, Atp11b,
1600020E01Rik, Ppic, Gnl3, LOC100505087, Tomm20, Sult1a1, 2810043O03Rik, 9530057J20Rik, 4930447C04Rik, A630026N12Rik, D10Ertd709e, Glb1l3, Pnpla3, Cd74, Ccnl1, Ccn2, Gm15535, Sptssa, Tmem18, Leng8, Ap3s1, Tmem42, Rpl35a, Sdhaf4, Fau,
Gm10268, Fabp4, A930030B08Rik, Malat1, Snrpe, Tyw5, Rpl34, Coq2, Adpgk, Fap, Srgn, Rho, Neat1, Mrc1, Ppip5k1, Hnrnpdl, Mrps18c, Gt(ROSA)26Sor, Selenop, Gm10221, Ctss, Col1a1, Ddx3y

Gene set: Neurod1 Conditional KO under Crx promoter mouse GSE35396 sample 3089
Study: GSE35396
